Organism: Homo sapiens
Source: Harmonizome dataset Tahoe Therapeutics Tahoe 100M Perturbation Atlas
Set type: drug perturbation
Association: gene-drug perturbation associations by differential expression of gene following drug perturbation
Measurement: gene expression by RNA-seq

Increased expression (100):
- SCD (stearoyl-CoA desaturase)
- GOLGA4 (golgin A4)
- MINDY2 (MINDY lysine 48 deubiquitinase 2)
- TXNRD1 (thioredoxin reductase 1)
- ERO1A (endoplasmic reticulum oxidoreductase 1 alpha)
- ADAM10 (ADAM metallopeptidase domain 10)
- ZNF292 (zinc finger protein 292)
- ECT2 (epithelial cell transforming 2)
- ITGB1 (integrin subunit beta 1)
- NUP58 (nucleoporin 58)
- RBPJ (recombination signal binding protein for immunoglobulin kappa J region)
- PPP2R2A (protein phosphatase 2 regulatory subunit Balpha)
- UBR5 (ubiquitin protein ligase E3 component n-recognin 5)
- ANK2 (ankyrin 2)
- NBAS (NBAS subunit of NRZ tethering complex)
- RNF145 (ring finger protein 145)
- GARS1 (glycyl-tRNA synthetase 1)
- BRWD1 (bromodomain and WD repeat domain containing 1)
- SOX6 (SRY-box transcription factor 6)
- CRIM1 (cysteine rich transmembrane BMP regulator 1)
- TMEM65 (transmembrane protein 65)
- IBTK (inhibitor of Bruton tyrosine kinase)
- TMSB4X (thymosin beta 4 X-linked)
- CDC73 (cell division cycle 73)
- HSPA9 (heat shock protein family A (Hsp70) member 9)
- FAM13A (family with sequence similarity 13 member A)
- QKI (QKI, KH domain containing RNA binding)
- BMP2K (BMP2 inducible kinase)
- ZBTB20 (zinc finger and BTB domain containing 20)
- FLNB (filamin B)
- PTBP2 (polypyrimidine tract binding protein 2)
- PICALM (phosphatidylinositol binding clathrin assembly protein)
- RTN4 (reticulon 4)
- NCKAP1 (NCK associated protein 1)
- CNOT6L (CCR4-NOT transcription complex subunit 6 like)
- ZMYM2 (zinc finger MYM-type containing 2)
- CCNL1 (cyclin L1)
- UBA6 (ubiquitin like modifier activating enzyme 6)
- TTC3 (tetratricopeptide repeat domain 3)
- PPP3CA (protein phosphatase 3 catalytic subunit alpha)
- PRELID2 (PRELI domain containing 2)
- P4HA1 (prolyl 4-hydroxylase subunit alpha 1)
- TMEM41B (transmembrane protein 41B)
- MTHFD2 (methylenetetrahydrofolate dehydrogenase (NADP+ dependent) 2, methenyltetrahydrofolate cyclohydrolase)
- PNISR (PNN interacting serine and arginine rich protein)
- ADAM9 (ADAM metallopeptidase domain 9)
- TXNIP (thioredoxin interacting protein)
- ZCCHC7 (zinc finger CCHC-type containing 7)
- NFAT5 (nuclear factor of activated T cells 5)
- RBM39 (RNA binding motif protein 39)
- IARS1 (isoleucyl-tRNA synthetase 1)
- ACACA (acetyl-CoA carboxylase alpha)
- BNIP3 (BCL2 interacting protein 3)
- KDM3A (lysine demethylase 3A)
- PUM2 (pumilio RNA binding family member 2)
- ARID2 (AT-rich interaction domain 2)
- BTAF1 (B-TFIID TATA-box binding protein associated factor 1)
- ELOVL5 (ELOVL fatty acid elongase 5)
- GSK3B (glycogen synthase kinase 3 beta)
- MON2 (MON2 regulator of endosome-to-Golgi trafficking)
- YEATS2 (YEATS domain containing 2)
- TFG (trafficking from ER to golgi regulator)
- TMEM135 (transmembrane protein 135)
- PARD3 (par-3 family cell polarity regulator)
- COG6 (component of oligomeric golgi complex 6)
- COPA (coat protein complex I subunit alpha)
- HSPA5 (heat shock protein family A (Hsp70) member 5)
- SBF2 (SET binding factor 2)
- AHI1 (Abelson helper integration site 1)
- PLK2 (polo like kinase 2)
- ZNF638 (zinc finger protein 638)
- USP3 (ubiquitin specific peptidase 3)
- VPS13A (vacuolar protein sorting 13 homolog A)
- MATR3 (matrin 3)
- COPB1 (coat protein complex I subunit beta 1)
- TBC1D5 (TBC1 domain family member 5)
- AKAP9 (A-kinase anchoring protein 9)
- RAB6A (RAB6A, member RAS oncogene family)
- ROCK1 (Rho associated coiled-coil containing protein kinase 1)
- GLS2 (glutaminase 2)
- BIRC6 (baculoviral IAP repeat containing 6)
- TOP2B (DNA topoisomerase II beta)
- SREBF2 (sterol regulatory element binding transcription factor 2)
- USP24 (ubiquitin specific peptidase 24)
- EVI5 (ecotropic viral integration site 5)
- SSBP2 (single stranded DNA binding protein 2)
- EEF1A1 (eukaryotic translation elongation factor 1 alpha 1)
- DSCAM (DS cell adhesion molecule)
- HELZ (helicase with zinc finger)
- TNRC6B (trinucleotide repeat containing adaptor 6B)
- ZFC3H1 (zinc finger C3H1-type containing)
- VPS13B (vacuolar protein sorting 13 homolog B)
- LDHA (lactate dehydrogenase A)
- LPP (LIM domain containing preferred translocation partner in lipoma)
- SUCO (SUN domain containing ossification factor)
- METTL15 (methyltransferase 15, mitochondrial 12S rRNA N4-cytidine)
- PPP2R5E (protein phosphatase 2 regulatory subunit B'epsilon)
- ZNF608 (zinc finger protein 608)
- HIVEP2 (HIVEP zinc finger 2)
- DYRK1A (dual specificity tyrosine phosphorylation regulated kinase 1A)

Decreased expression (100):
PTMA, GAPDH, TPT1, RPS6, RPL35A, RPS8, RPL31, RPLP1, RPL34, BMP10, FOXP1, RPS13, RPL9, RPS3, RPS23, RPL26, RPL37A, RPLP2, RPS25, CPED1, B3GALT1, RPL19, PKM, RPL23, HSP90AA1,
ACTG1, RPS19, RPS27A, RPS12, RPS29, RPS24, RPL36, HSPB1, RPL38, YWHAB, RPL7A, S100A9, RPL30, RPL11, ZMYND8, RPL8, KPNB1, RPS27, VCL, FTL, TUBB4B, RPS21, RPL12, MYL12B, S100A10,
RBMS3, RPL37, RPL13A, PDE4B, CCND1, RPLP0, RPS11, UQCRB, RPS17, RPS15, TMSB10, RPS16, CALM2, RPS14, PSMA7, RPL28, RACK1, RPL10A, HNRNPA2B1, LOC102724023, HLA-B, RPS10, EBNA1BP2, ENO2, IFI16,
RPS5, HNRNPH1, RPL5, RPL15, IFITM3, RPL27A, RPL32, RPL36A, S100A4, RPL35, EIF1, NOP56, EMP3, NAP1L1, MICAL2, GLI3, CALM1, EEF1D, PRDX2, SEPTIN9, HMGB1, RPS4X, RPS20, TUBA1B, VIM

Gene list: Bexarotene_SNU-1
Bexarotene perturbation in SNU-1 cell line (Tahoe Therapeutics)
